# LCN12

Organism: Homo sapiens
Source: CM4AI KOLF21J CRISPRi Gene Perturbation Atlas, Harmonizome

Up-regulated genes (261):
ANKLE1, PGA5, EPHB3, GOLGA8R, RYBP, LPA, GABRB2, SPATA32, CLCA4, SLITRK6, ESAM, CCNI2, ZNF703, ASB5, UCN, PELO, SMIM17, HCN2, ZNF800, TEDC1, PRICKLE4, PLPP4, FAM177B, IL12RB1, SLC46A2,
PALM, GRIN2C, NUGGC, AP1AR, MAN1A1, ACSM1, PPP1R27, ANAPC15, PCDHB10, DNAI4, PRSS55, LRRC3B, LYVE1, AMIGO1, STX18, PPM1M, TBC1D3I, DPPA5, PDZRN4, TFB1M, BAIAP3, CLDN4, SSX1, ANKRD27, OLIG3,
RASL11A, KCNT1, HESX1, COX6A2, LRIF1, NRROS, NINJ1, TP63, EDN1, ODF1, MUCL3, ZNF575, AKR7A3, ZNF584, OTP, OPTN, KLF2, OR2A14, RAB1B, FPR2, ZNF705A, UGT1A8, ITGB3, FARP1, ZNF467,
DYNLT5, PTGER3, ALMS1, FAM209A, PPP1R3D, NFAT5, CAMK1G, IDH3G, EPPIN, KLRB1, SLC22A9, ZBTB16, DNAI1, NOG, AKAP14, GH2, ACTN1, NECAP1, BATF, STMN4, GIP, OR51M1, TLCD2, GARIN6, PDZD9,
SLC34A3, SLC22A6, DRD3, NPAS4, PSMG1, ORM1, C8orf88, LDHAL6B, TMEM45B, MUC3A, NUDT18, TBXT, APOBEC3H, EPSTI1, OSR2, DNAH12, DCST1, CCL5, NUP85, GSTT2B, TRPM8, TDRD1, MYH15, OR2AT4, SLC23A2,
TMEM126B, ETV2, ARHGDIB, CPXM1, ZNF433, CEP83, DNMT3L, ITGBL1, ACOT12, SOX18, ZNF569, LRRN4, BTBD16, CRYGA, TUBAL3, SRP9, ELOA2, OR51I2, MROH5, TBPL2, FBLN2, SLC6A2, SAG, CACNA1G, CHRNA1,
IMMP1L, GPR61, TENT4A, AFP, MCTS1, ADAMTS14, PDXDC1, STEAP4, MAMLD1, TCF23, GHRH, CD68, TMIGD3, PIRT, DDX53, TBX10, PCDHB12, TRPC5OS, PIWIL1, TIPE3, ZNF366, SPACDR, CRYBA1, SPATA25, ANKK1,
KCNH3, MYL7, POTEI, PEX12, SOST, FAM180A, PRSS1, REM1, CASS4, FAM131C, SYNE3, SBK3, TNIP3, PNLIPRP1, OTX2, SPINK13, IBSP, SULT2B1, SPRR2A, TNR, TMEM238L, ADH1B, RIMBP2, SAA1, UROC1,
KCNC2, PAX4, PRKCZ, COX7A1, LOC124902436, ADAP1, VSX2, GIMAP5, NT5E, TPBGL, CPA4, RIPPLY2, MYO15A, FOXI3, APBB1IP, OR56B1, RANBP9, DNAH8, ZNF189, SH3BGRL2, TNFAIP1, DCAF7, ARL14EPL, IRF8, SLC7A4,
DIP2A, ZFAND2B, F10, OLAH, SULT6B1, KRT10, IL40, NSMCE3, SLC36A3, PRB2, NRG2, EXOSC4, NDRG1, TEKT5, LTF, CHRM1, IDUA, HES2, HTR3E, TSPAN5, AK9, TAS2R46, PHF24, GREP1, IRAG2,
TAB2, CCDC24, CFAP47, CD4, CHL1, TNFRSF6B, MPP3, TPPP, GATA5, S100A1, KRT86
